Set: GSE135030 8 V 4 FLUDARABINE HUMAN
Species: Homo sapiens
Database: Enrichr library RummaGEO DrugPerturbations 2025
Study: GSE135030
Set type: genes differentially expressed after treatment with a drug or compound
Resource: https://rummageo.com/

Up-regulated or higher (858):
A4GALT AAK1 ABCA10 ABCA12 ABCA5 ABCA7 ABCC10 ABCC9 ABR ACADVL ACER2 ACHE ACOX1 ACOXL ACTA2 ACTN1 ADA ADAM8 ADGRD1 ADGRE1 ADGRG6 ADGRL2 ADSS1 AEN AFAP1L2
AFDN AGPAT4 AHNAK AIM2 AKIRIN1 AKR1C1 ALOX5 ALPK1 AMOTL2 AMPD3 ANK1 ANK3 ANKFY1 ANKRD33B ANKRD52 ANO3 ANO5 ANO9 ANTXR2 ANXA1 ANXA4 ANXA8L1 AP1G2 AP5M1 APBA3
APOBEC3C APOL2 APOL6 AQP9 ARAP1 ARF3 ARHGAP23 ARHGAP26 ARHGAP31 ARHGAP9 ARHGEF11 ARHGEF3 ARHGEF6 ARPC2 ARRB1 ARVCF ASAH2B ASCC3 ASPH ATF3 ATL1 ATL3 ATP1B1 ATP6V0D1 ATP6V0E1
ATP6V1B2 AXL BACC1 BACE2 BASP1 BAX BAZ1A BBC3 BCL11B BCL2L1 BCL3 BEND4 BEX2 BIRC3 BLCAP BLOC1S2 BMAL2 BRMS1L BTBD10 BTBD3 BTG2 C14orf132 C6orf120 CA4 CACNA1E
CALCRL CAMTA2 CAPN2 CARMIL1 CASK CASP1 CASP4 CASZ1 CAVIN2 CAVIN3 CBLN2 CBX6 CCDC88B CCL1 CCL22 CCL3 CCL4 CCND1 CCR7 CD200 CD274 CD38 CD40 CD44 CD59
CD6 CD80 CD82 CD86 CD9 CDC37L1 CDC42BPA CDC42BPB CDPF1 CEL CEMIP2 CEP164 CEP85L CERS6 CES2 CES5A CFLAR CHD3 CHDH CHRM3 CIC CIPC CLDN14 CLEC17A CLIC2
CLIC6 CLN5 CMBL CMTM6 CNKSR3 CNTLN CNTN5 CNTNAP4 COL8A1 CORO1B CPA2 CPEB4 CPNE5 CPNE8 CPT1A CPXM1 CREBL2 CRIM1 CRYBG1 CRYBG3 CRYZ CSAG1 CSAG3 CSF1 CSNK1G1
CSPG4 CSRNP2 CST3 CST4 CT45A10 CTC1 CTNND1 CTNND2 CTSH CTSO CUL9 CXCL10 CXCR2 CYB561A3 CYLD CYP1B1 CYP2S1 CYS1 CYTL1 DAPK1 DAZL DCAF4L2 DCAF8L1 DDB2 DDX47
DENND2B DEPP1 DGKB DGKI DIDO1 DMD DNAH17 DNAI3 DNAJA1 DNAJB5 DNAJB6 DOCK9 DOP1A DRAM1 DSE DTX3L DTX4 DUSP10 DUSP22 DUSP4 DUSP5 DYNC1H1 DYNLL1 DYNLT3 E2F7
ECHDC2 EGR3 EHF EHHADH EIF4G2 ELAC2 ELAVL4 ELF3 ELOA EMC10 EML1 EMX1 ENC1 ENTPD2 EPG5 EPHA2 EPHB1 EPHX2 EPS8 ERCC6 ESAM ETV3L EVC EYA4 F11R
F13A1 F5 FAABTP FAM120B FAM135B FAM169A FAM174B FAM90A24 FASN FAT1 FAT2 FATE1 FBN1 FBXO22 FDXR FERMT1 FGD6 FGFBP1 FHIP1A FHL2 FIG4 FLNA FMNL3 FOSL1 FOXE1
FOXN1 FOXO3 FOXP1 FRMD8 FSCN1 FSTL5 FXYD2 GABARAP GABRA4 GABRA5 GABRQ GADD45A GAGE12J GAK GBP1 GBP4 GBP5 GCH1 GCNT1 GDE1 GDF15 GHR GLIS3 GLS2 GNAQ
GNPDA1 GNS GOPC GPAT2 GPAT3 GPC4 GPHN GPR132 GPR137B GPR15LG GPR55 GPR87 GRIN2A GRK3 GRM1 GRN GSPT2 GTF3C6 GXYLT1 HAPLN3 HBE1 HCLS1 HERC5 HES2 HIF1AN
HIGD1A HLA-A HLA-DMA HLA-DMB HLA-DOA HLA-DRB3 HLA-DRB5 HNF1B HS3ST1 HSPA12A HSPA8 HSPH1 HYOU1 ICAM1 IDS IER3 IER5 IFI6 IFIH1 IFIT1 IFIT3 IGF2R IGFL2 IKBKB IKZF3
IL12RB2 IL17RB IL18BP IL1B IL21R IL2RA IL4I1 ILDR1 INKA2 INPP1 INPP4B IPCEF1 IRF1 IRF5 IRF6 IRGQ ISCU ITGA1 ITGAM ITGB7 ITGB8 ITIH5 ITM2B JADE2 JAG1
KCNC4 KCNK13 KCNK5 KCNMA1 KCNN3 KCNN4 KCTD1 KDM6B KIAA1217 KIAA1671 KIF1C KIF3B KIF5C KLC3 KLF18 KLF8 KLHL9 KLK1 KMT2D KRT3 KRT78 KYNU LACC1 LAMC2 LAMP1
LAPTM5 LARP4 LCE1B LCE1C LCE1E LCE1F LDB2 LGALS9 LIG4 LIMA1 LINGO2 LMNA LPL LPXN LRIG3 LRRK2 LSP1 LTA LY6D LZTS1 MACC1 MAGEA1 MAGEA12 MAGEA3 MAGEA6
MAGEC1 MAGEC2 MAGED1 MALRD1 MAP2K3 MAP2K4 MAP3K5 MAP7D2 MAPK10 MAPKBP1 MARCO MARK1 MARVELD1 MAST4 MAT2A MBTPS1 MCC MCOLN2 MDM2 MFGE8 MICAL1 MICALL1 MINK1 MKNK2 MLF2
MNDA MOCS1 MON2 MPRIP MREG MT2A MTA2 MTMR9 MUC16 MVP MYBBP1A MYH10 MYO10 MYO16 MYO5A MYO6 NABP1 NAP1L3 NBPF19 NBR1 NCKAP1L NCOA4 NCOA7 NCOR1 NDFIP1
NDRG1 NDST4 NDUFAF4 NECTIN4 NEDD1 NEDD4L NEDD9 NEU3 NEURL1B NEURL4 NFIB NFKB2 NFKBIA NHLH2 NIBAN1 NISCH NKAIN1 NLRC5 NLRP5 NOL4L NOL6 NOP14 NOTCH1 NPDC1 NR2F2
NRXN3 NSF NT5DC1 NTN1 NTPCR NTRK2 NUB1 NUS1 NXF3 OAS3 OGFOD1 ORMDL2 OSTM1 OVCA2 OXTR PADI4 PAFAH1B1 PAG1 PAGE5 PARD6G PARP12 PARP14 PARP9 PBX3 PCDH10
PCDHGB4 PCGF2 PCNX3 PCSK7 PDCD1LG2 PDE10A PDLIM4 PDLIM5 PEA15 PERP PEX5L PGA5 PGF PHLPP2 PIDD1 PIK3R3 PIP4K2C PITPNA PKN1 PLA1A PLAU PLCXD2 PLEK PLEKHG1 PLEKHO2
PLIN2 PLIN4 PLK2 PLK3 PLXNA4 PLXNB1 PLXNB2 PNKD PNPLA4 POGLUT1 POLR2A PPFIBP1 PPM1D PPP2R1B PPP2R2C PRAMEF7 PRDM1 PREPL PRICKLE2 PRKAB1 PRKAG1 PRKCSH PRKD2 PRL PRODH
PRPF40B PRR13 PRRG4 PRRT3 PRSS50 PRSS55 PSD3 PSMC4 PSME2 PSME3 PTGER4 PTGS2 PTK2B PTPN14 PTPRD PTPRE PTPRK PTPRM PYDC1 PYGB PYHIN1 RAB13 RAB21 RALGAPB RAP2B
RASGRP1 RASSF4 RB1 RBBP9 RBM19 RETSAT REV3L RFTN1 RGS16 RIGI RIOX1 RIPK1 RIPK4 RNASE7 RND3 RNF152 RNF19B ROBO1 RORA RPL17-C18orf32 RPS27L RPS6KA1 RPS6KA4 RRAGA RRM2B
RTL9 RTN1 RUNX3 RWDD1 S100A11 S100A14 S100A3 S100A6 SAMD5 SAMD9 SAMD9L SAMHD1 SCAF1 SCD5 SCGB1D1 SCN2A SCO2 SDC4 SDHD SEC14L2 SEC14L3 SEMA6A SERPINB2 SESN1 SESN2
SESN3 SGCB SGMS1 SGPP2 SH3BGRL SH3BP2 SH3TC1 SHB SHROOM3 SIDT1 SIDT2 SLAMF1 SLC12A7 SLC25A21 SLC26A9 SLC27A4 SLC35D2 SLC38A1 SLC40A1 SLC43A2 SLC4A3 SLC5A6 SLC6A4 SLC7A2 SLCO2B1
SLFN12L SLFN5 SLIT3 SLITRK1 SMAD3 SMAD5 SMARCA1 SMARCD1 SMCR8 SMIM38 SMTN SNX11 SOCS2 SOCS3 SOCS4 SOFU1 SOS1 SOX13 SOX4 SOX5 SOX9 SPATA18 SPECC1 SPINK5 SPRYD4
SRC SRFBP1 SRSF6 SRSF8 SSH1 SSTR2 SSX1 ST3GAL6 STAP2 STAT1 STAT5A STAT6 STING1 STOX2 STRADA SULF2 SYNE1 SYT12 TACC1 TACR1 TAGLN3 TANK TAPBPL TAX1BP3 TBK1
TBX15 TCEA3 TCEAL9 TCF7 TCP11L1 TCTA TECPR2 TENM2 TENM3 TENT5A TEP1 TESPA1 TFAP2B TFPI2 TGFBI TGM4 TIAM1 TIGAR TIMP1 TLL2 TLN2 TM7SF3 TMBIM1 TMEM127 TMEM138
TMEM168 TMEM185B TMEM229B TMEM273 TMEM9B TMOD2 TMPPE TNFAIP2 TNFAIP3 TNFRSF10B TNFRSF14 TNFRSF9 TNFSF4 TNIP2 TNIP3 TNNC1 TOB1 TP53 TP53I3 TPMT TRAF1 TRAF4 TRAFD1 TRANK1 TRIAP1
TRIM13 TRIM21 TRIM22 TRIM26 TRIM3 TRIM35 TRIM38 TRIM55 TRIM6-TRIM34 TRPV2 TSPAN11 TSPYL1 TSPYL4 TTF2 TTPAL TUBB2A TUSC3 TXLNA TYK2 TYRP1 TYW3 UBE2Z UGT2A3 UNC13B USP15
VANGL2 VCAM1 VIM VPS35L VPS53 VRK2 VWCE WARS1 WDFY3 WDR1 WDR11 WDR77 WFDC5 WWTR1 XAF1 XPC XRRA1 ZBTB20 ZBTB24 ZBTB46 ZBTB7B ZC3H12A ZC3H12C ZC3H12D ZDHHC21
ZFHX2 ZFYVE26 ZIM3 ZMAT3 ZNF197 ZNF219 ZNF260 ZNF281 ZNF331 ZNF35 ZNF350 ZNF385A ZNF432 ZNF480 ZNF561 ZNF600 ZNF611 ZNF638 ZNF641 ZNF649 ZNF697 ZNF772 ZNF778 ZNF786 ZNF79
ZNF808 ZNF81 ZNFX1 ZP4 ZSCAN23 ZSWIM8 ZYG11A ZZEF1

Down-regulated or lower (966):
PDCL SLC25A37 TAGAP RMND5A AMMECR1 RPL22 ATP2B4 CMTM3 KNTC1 ARHGAP6 ARL4C MTMR12 MSH2 PPFIA4 POMT1 GLE1 PRKD3 CDKN3 PIF1 GMPPB SMIM29 TNFRSF11A FBXO41 KIAA1958 PDAP1
BIRC5 FAF1 PLEKHA4 ETS1 RRBP1 SYPL1 CXXC1 LYL1 JCHAIN C5 STXBP1 DENND11 SEC14L1 PRR11 KDM3A TFDP1 VEGFB VLDLR COCH SAPCD2 PHF13 MCMBP ENTR1 TMEM170B SDCBP
DTX1 IRAK1 MCM7 UST PDIA5 NUDCD2 HOOK2 TCF7L2 RHOBTB2 KIF18A CREB3L2 BET1L RMI2 CABLES1 NACC2 TENT4A STRADB IARS1 MORF4L2 SCML2 SLC44A2 SLC2A4RG PRXL2A ARHGAP11A FANCC
UBR7 TXNDC5 RAD51AP1 RAD51B MYLIP SAE1 TYRO3 TPD52 AGPAT5 CTNNAL1 ABHD14B ELOVL6 WDR76 BRCA1 IPO5 PRNP TMED10 EVL TICRR LDLR DPP4 CCHCR1 TCF19 NRROS TOR4A
NRM CHAF1A FMNL2 FYN PFN2 IQGAP2 AVL9 ZNF367 RFWD3 LNPK LRPPRC CDCA3 TIFA PGM1 TMEM38B ZNRF3 CENPA B3GNT7 NFIX SMPD4 DCP2 KIFC1 PCLAF ECT2 AMFR
UAP1 SHMT2 METTL9 TMEM97 DSCC1 ERCC5 AACS HMGB2 IRF8 RMI1 AUH HADH EIF1AY U2SURP TBL2 NAB1 HEY1 FBXO5 NSUN5 PHACTR1 MMS19 CNOT6L FEN1 CDK13 GPR160
CHAF1B LMNB2 ARPC1A NRCAM ZNF292 N4BP3 DDX50 BLK GATM BRI3BP GTF2I CAMK4 TMEM268 KPNB1 CHST10 IDH2 HMMR EMB PFKFB4 PHF19 LIN54 NMT2 FAM107B IDI1 TUBB4A
MTHFD1 SSBP2 WDHD1 CDCA7 PTGR2 TMED9 ARHGEF7 WWOX MTFR1 DEK EXO1 ACSS1 UHRF1 ETV4 TRIP13 TXNIP CKAP2 SHCBP1 BARD1 NETO1 PHTF2 MAGEF1 TONSL ANKRD37 CEP55
JADE1 EEF1A1 POLD3 ELMO1 AK4 HPS3 CD22 APBB1 KIF4A LONP1 KLHL2 AIF1 MAD2L2 PLK4 RBBP8 H2BC18 GOLM1 ZDHHC4 MYC CDKN2D IGF2BP3 NUP107 CDKN2C PKP4 CDC25A
PALD1 GINS2 PLAG1 PSAT1 FAM3C MICAL3 NEK2 PLEKHH3 KLHL5 CTBS PCYT2 CIZ1 HILPDA RFC3 LPP UNC13C PFKP TXNDC11 HELLS SET SUN1 GPCPD1 FJX1 STRBP KCNA3
EGLN1 HLTF RNF168 POLD1 BMP8B GPR183 ZNF850 CAMK1D CERCAM SMC4 SLC15A4 E2F8 SSTR3 CDCA5 WDR90 DUT CDR2 GRPEL2 SH2D3C MSL1 FAM117B MEI1 CHST2 MCM4 PRKCI
AGTPBP1 GTF3C4 RSBN1L ASNS CEP57 HLCS NELFB CIP2A S100PBP RAB11FIP4 ATP8B2 NEK7 GGH YPEL2 URI1 SKA1 PAQR4 BAZ1B SEPHS1 STIM1 PSIP1 NHERF1 SLC31A1 AK2 GLUL
PXK TOMM20 JARID2 CDK16 NDC1 ETFA PKN3 STIL GPM6A NSD2 INAVA CANX DEPDC1 CDT1 SMC1A ACTR6 PAQR8 MAPK13 SSR3 UBE2E1 ADD3 CUX1 BNIP3 ACKR3 GAS2L3
SEL1L3 DYM LMNB1 EIF4H STK17B CDC6 HIP1 GINS1 COA1 TRIB2 TMTC4 POC1B DHPS SLC25A15 PPP1R26 ANP32B H2AZ2 GJD3 NCAPD2 OSTC VSIG2 PLEKHF2 SH3D19 ERN1 CENPN
DNMBP CERS2 HTR6 CD47 PDCD4 CDK5R1 NRARP SLC7A5 MVD ASF1B CDK1 SNRPA SPTBN2 PCDHA6 DPYSL2 CHPT1 PLP2 CDC20 RAB27A NSMF CBFA2T3 GDNF ERI1 PGK1 UNG
SLBP ACAA2 RFC2 BCHE TCAF2 CENPL MCM6 LHFPL2 KDM1A SLC39A10 GLO1 RNF144A ALDH6A1 ZGRF1 MTHFD1L GARS1 MCUB CDC25B EEIG1 ZNRF2 HJURP USP3 MZB1 DHX32 NUP85
TMEM156 SYDE2 GDA HNRNPL MEX3A ADAM9 NDC80 TCF7L1 PLEKHA2 EXOSC8 IMPDH1 CENPF TLCD3A SLPI NFIL3 KDM5B CENPI PRKCE BLMH MEX3C CCNG2 UBE2C FLT1 SLC39A7 UIMC1
JAK1 WHRN RAPGEF2 PIK3R6 CENPU SPIN4 CDH17 HPCAL1 NEMP2 HACL2 UAP1L1 CEACAM21 ITPRIPL1 MNMIP1 RAI1 MYCBP2 ARHGAP19 RBPMS2 ATAD5 NCS1 DENND1A USP13 GSDME CHST14 CD55
ERCC6L TRPS1 CARHSP1 SLC7A7 RGS3 DENND2D STAG2 LSM4 MAP3K8 RSBN1 FANCI SF3B1 CCNE2 PDIA4 SLC16A3 DNM1L WDR5 SLC26A6 PI4K2B CYTH3 HSPA13 WEE1 RAD21 RNASE1 RHOH
DOCK6 ARHGAP18 RNF138 COG4 DIPK2A NCAPG2 ADPRS RUMY4 MLXIP FNDC3B MASTL FN3KRP CLMN ACSF2 POLR1E DHTKD1 ACSS2 SH3GLB2 CYP51A1 ZNF821 RUMY3 CKAP2L TUBGCP3 EPB41 PIK3AP1
MELK JMJD6 B4GALT5 SEPTIN7 UGCG REEP4 SGO2 ABL1 ALDOC STK38L TACC3 XRN2 RBAK-RBAKDN SLC17A9 ANKRD13A LYPD6B B3GNT2 UBTD2 BUB1B PPP2R3B DNAJC3 RRM1 CPPED1 HNRNPD SLC16A1
SLC44A1 CKAP5 RACGAP1 MYBL2 MTDH PRKCH ERP44 VRK1 INSR PALS2 HAUS2 TBC1D12 INHBE NT5DC2 PLK1 DCK UXT NUCB2 COL9A3 USP1 UBE2K NR3C1 XBP1 ETV5 CDC7
TBL1XR1 SLC43A1 EPAS1 SEPTIN3 BRD3 MIB1 LRRC58 MAD2L1 SPAG5 DGKH ICAM2 LCORL MACROD1 H6PD KIF2C BPNT2 TREML2 FAM131A UBE2D2 UBE2T SLC25A42 HSP90B1 TOP2B RGS1 MAZ
MXI1 NUCKS1 PRPF4 CCNA2 UBE2J1 FAM114A1 CALU FUZ KIF2A SETD7 INPP5F DVL1 MYB ACACA STX17 GBE1 PELI1 USP42 CYTIP TCERG1 SMC3 PPM1L USP9Y LRRC20 VANGL1
TMEM245 LYPLA1 SMCO4 PDZD8 KIF18B ITGA4 SQLE ZNF639 MAP4K4 METAP1 OPN3 INSIG2 MRGBP PRKCA AXIN1 NCAPH MACIR MICB HSD17B4 TMX1 KIF15 ANP32E RPS6KA3 ACSL3 TTK
HMGCS1 GCSAM ZBED3 STMN1 VDAC2 FASN E2F1 FDFT1 MND1 USP37 POLD2 UBA2 TUT4 ALDH5A1 EHMT1 TMPO CCDC187 FBXO16 SCRN2 ANKRD28 AUTS2 TRIM4 NANS BAG3 HYCC1
TOX2 EIF4A3 FBP1 PIGA PAICS E2F2 RAB31 RAB14 H2AZ1 OCLN SUSD3 MAP2K1 PLS1 MARCHF9 DHFR BTLA CDC25C RHNO1 RAD54L CDKN1B NAA50 PTPRC RAD51 MEX3D NAP1L1
PDXK APPL1 ING1 FBXO34 POLE3 SLC37A4 ASS1 ITPR3 ARHGEF39 ITPKB GNGT2 PBK H2BC9 GPR157 RIPK2 SRSF4 CREB5 PPP1R3B HMGB1 FANCG RERE RIPOR2 DLGAP5 CDK2 RASA3
DTL SART3 PCDHA4 PM20D2 LIPE RCCD1 GALK2 ACTMAP KIF11 SLC39A8 EPB41L5 HS2ST1 SLC4A7 RAB33B STS TPX2 ZNF595 ARHGEF18 RTN4 C21orf58 TIMELESS LGALSL ZWINT PPP1R2 P3H2
TWSG1 ST6GALNAC4 AP3S1 LBR CCNB1 DEPDC1B CABIN1 PDIA6 NSMCE3 CLIC4 PUM2 ARHGEF25 ELOVL7 CD99 HMGXB4 CDK5RAP2 XPOT PACSIN2 KIF22 IL16 PDS5B PTGES3 TAPT1 RNASEH2B CR1L
IFNGR1 TEC IRF2BP2 TSC22D3 POGLUT3 TANK CAMK2D NIPAL1 NCAPD3 NCAPG PDE7A NIPSNAP2 DDX11 BNIP3L SUN2 SMARCB1 RRAGD FDPS COLGALT1 RAB3D TGFBR1 CLSTN1 LUC7L2 THRA FBXO45
SETD3 C8orf33 KLF3 ARSK HDAC7 DNASE1L3 GRAP2 CCNF SLAIN1 CREBZF C9orf40 GNL3 HSPA5 TLR6 DIAPH3 SLAMF6 DARS1 SPATA20 KIAA0319L FHIP2A SLC2A5 MMAB THOC3 TRIQK PIEZO1
TM9SF3 RBM15 TRIB3 PPP3CA HDHD5 CHSY1 ARHGAP17 TNFRSF13C FAM89A PTPRS KBTBD2 LRP12 MGAT5 TEX30 CCNB2 SMAD4 SUPT16H RPN1 ZNF496 BLM PDPK1 TOP2A KDELR1 ANLN LARGE1
MCUR1 CDCA8 CARMIL2 BANK1 KCTD12 LPGAT1 NRIP1 SPC24 GPSM2 DNA2 MCM3 SMYD2 TAF4B EML4 ZNF107 PRC1 MBTD1 ENO2 KLHL6 IKZF1 MYO7B FCGR2B MED12 DNMT1 GLCCI1
CAB39 TLR10 LOC102724560 KATNAL1 DYNC2I2 RHOBTB3 GPER1 MEGF8 CXCR4 CELSR1 SCAMP5 FAM78A SURF4 MIOS MYO1D CBFB JAM2 RLF PARP16 ARHGAP24 CHEK1 KIF20A CDK2AP2 CAMSAP1 NEXMIF
CR2 GPT2 IGF1R PRPF38B SUV39H1 INCENP PTAFR PCM1 NASP ITGB5 MYO18A TMPRSS3 TBC1D14 RFC4 RAP1A MBNL2 TOX RBBP4 KIF24 PRKDC EXOSC2 MEF2A LY9 SEC61G KIF23
HDIP1 CAV1 SAMSN1 PPP2R5C MIMS1 PKMYT1 MVK TRERF1 TCEA1 PLEKHA7 KLHL23 VGLL4 SPON2 COTL1 PEAK1 SLC7A8 MBD1 TFRC ATP8A1 TK1 KIF14 CHI3L2 ANKRD27 MTFP1 WDR54
CDCA7L HSPA4L NUF2 STARD13 TGFBR3 GPD2 TMOD1 PDE4A ACVR2B ZNF395 NUP155 B4GALT1 NFATC1 PLXNC1 ST3GAL1 ABHD6 KLHL8 PAIP2B RRM2 SSRP1 RECQL4 HSD17B8 RNF187 NUDCD3 TMEM65
ZNF92 RIMKLA SFXN1 AKAP17A FOXM1 SLC25A25 ATAD2 PEG10 NDST1 SSH2 LRRC8C ARHGAP33 AARS1 RAP1GDS1 HMGN2 ARHGAP9
